Mycobacterium tuberculosis H37Rv_human_macrophage_GDS3540_microbe:80
Homo sapiens, Enrichr library Microbe Perturbations from GEO

Study: GDS3540
Set type: genes differentially expressed after infection
Resource: http://www.ncbi.nlm.nih.gov/geo/

Up-regulated or higher (149):
ADAP2, ADORA3, ARHGAP17, ARHGAP9, ARL6IP5, ARRDC2, ATG4C, AVPI1, BLNK, BMF, BMP2K, C16orf54, C1orf162, CALHM2, CCDC112, CCDC9B, CCR2, CD14, CD180, CD300LF, CEBPA, CHST13, CLEC2B, CMTM7, CNRIP1,
CSF1R, DAB2, DBNDD2, DCANP1, DHRS9, DISC1, DOK2, DOK3, EVI2A, EVI2B, FAM161B, FCGR1BP, FCGR1CP, FGL2, FLJ37786, FLVCR1-DT, FYB1, FZD2, GLUL, GPR34, GRAMD4, GUSBP15, HHEX, HMOX1, HSPBAP1,
HTRA4, HVCN1, ID3, IER5L, IFFO1, IFNGR1, IL21R, INAFM2, IRF2BPL, KCNK6, KCTD12, KLHDC8B, LINC00324, LINC00537, LINC01094, LOC100129550, LOC100131993, LOC100272216, LOC100289333, LOC100505956, LOC100507239, LOC100510692, LOC284837, LOC644613, LOC729732,
LRRC8D, LRRK2, LTA4H, LYL1, MARCHF1, MGAT4A, MGC24103, MGME1, MICAL1, MSRB1, MYO1F, NAIP, NBPF9, NFXL1, NISCH, OLFML2B, ORAI3, OTULINL, P2RY6, PAQR8, PCNA, PDK4, PLA2G15, PMS2P9, PODNL1,
POLB, PPP1CC, PRAG1, PRAM1, PRR11, PTGFRN, PYCARD, RAB11FIP1, RAB42, RAP2B, REEP4, RGPD2, RGS19, RNF135, SAC3D1, SASH3, SELPLG, SEPHS2, SERPINF1, SH2B2, SLA, SLC29A3, SLC45A4, SLC46A3, SLC7A8,
SMA4, SNHG12, SNX30, SUCNR1, TASL, TBC1D14, TIFAB, TIPE2, TMEM121B, TMEM170B, TOB1, TRPS1, TST, TUBA1A, UBAC1, UVRAG, VAMP8, VMP1, VSIR, WDR81, XRCC2, YPEL4, ZCCHC24, ZNF331

Down-regulated or lower (451):
RNMT, CXCL6, CD58, SMN2, DNAJB6, NFKBIZ, NDP, B4GALT5, ZNG1F, CXCL3, MAPK6, PLSCR1, UAP1, CARD16, ASAP2, CXCL8, PTP4A1, WTAP, SERPINB9, ITGB8, PDSS1, FNDC3B, KCNN4, STAT4, MAP4K3,
NR1H3, DNAAF1, IFRD1, ATP2B1-AS1, SERPINB2, SMCO4, SGPP2, LOC731424, KYNU, TUFT1, IFI44L, EHD1, NCR3LG1, RAPGEF2, NIPAL4, PRPF3, TNFRSF4, PPM1K, CLEC4E, SELENOK, ATP2B1, PSD3, NAMPT, NT5C3A, ISG20,
THBS1, RTP4, PPP1R15A, ITGAV, SNORA28, MAK16, CKS2, TNFSF9, VRK2, MSANTD3, FOSL1, LAMP3, BAZ1A, RARRES1, HERC5, GLIS3, MIR4435-2HG, CXCL11, CKB, TLNRD1, PELI1, MIR22HG, PHF11, LOC100507345, SLC25A32,
IL15, ANKRD1, LRP12, BAALC, SGMS2, HIVEP1, UBTD2, MYO1B, PIM3, E2F7, ALCAM, STK26, CRLF2, CXCL1, CXCL2, ZNF697, RAP2C, ISG15, CCSER2, RASGEF1B, PHLDA2, DDIT4, HMGN2P46, CSRNP1, BCLAF3,
PPP1R15B, DDX60L, BTG3, NIFK, OAS3, DENND4A, DENND5A, ESF1, ARL5B, IRAK2, SLC19A2, PNPT1, TFPI2, CD69, HCAR3, USP12, SNX10, FAR2, OGFRL1, CD83, CSF2, RBBP8, GCH1, IRF7, CD38,
LOC401317, RBMXL1, C1orf122, MTF1, SNAPC1, TMOD3, MASTL, CCL20, DLD, JCHAIN, MFSD2A, UBLCP1, AQP9, IFIT3, IL1RAP, SMIM3, RPS6KC1, RASGRP1, GJB2, SNHG15, PPP3CC, TRIP10, PDE4B, G0S2, RAB33A,
SAV1, RIN2, HSPA13, NEURL3, SPECC1L, TNFSF15, OSM, ATP13A3, PDGFRL, VIM, COXFA4L3, CPA3, OPN3, ATP2C1, DNAJB9, EGR3, MSC, IL20, GRAMD1A, TNFAIP8, WDR75, DHX58, ERRFI1, PALM2AKAP2, IL2RA,
PLA2G4A, LIF, ZP3, NFKBIA, MN1, ICAM1, NBN, CCL4, EID3, ZNRF2, REL, MAP3K8, ZNFX1, EBI3, SLC7A5, CD44, EREG, SLAMF7, CTHRC1, CCL2, TPM4, CASP1, CCL18, KDM7A, JAG1,
GCLM, CDKN2B, LOC374443, RIGI, PIGW, TNFAIP3, CMPK2, NOC3L, IDO1, CD109, ELOVL7, DNAJC3, GRAMD2B, EIF3J, XAF1, IFI6, MIR155HG, TIPARP, RPP40, LOC100289049, RNF144B, PAXIP1, LOC100133660, F3, IFIT2,
UXS1, IL1R1, TNFAIP6, TRMT6, MAP2K3, CHST15, TRAF1, SLC39A8, TAF1A, TFPI, BIRC3, CD274, HS3ST3B1, RAB21, MYOF, SAMD9, SPSB1, THAP1, IL15RA, DNAJB4, APOBEC3A, MYO10, PPIL1, EBF1, MMP19,
FERMT2, LINC01215, ZC3HAV1, MX1, CCL5, ACOD1, RIOK1, CHST7, PTX3, TP53INP2, LOC100510495, RIOX1, GBP3, LOC440934, TMEM185B, ARFGAP3, ADM, PNP, ETS2, STX11, KCNJ2, NAF1, GBP5, NRIP3, OAS1,
EOGT, RIPK2, PLEKHF2, NIP7, RPGR, SAMD9L, STK17A, TNIP1, THBD, USP18, METTL1, CLIC4, ACSL1, TTC39B, PMAIP1, EZH2, CCL3, OXSR1, PANX1, LOC100506831, DDX21, TNF, PLAUR, LOC100288675, MFHAS1,
IL24, SRFBP1, SERPINE1, PTGER2, SLC41A2, EPSTI1, KMO, TNIK, IL6, LRIF1, ANKLE2, CDC23, PTGS2, C11orf96, IL12B, CTNNAL1, NUP35, UTP25, CCL7, CHST2, IL10, RAI14, DNAJC6, GPR84, GBP1,
RNF19B, LCP2, TMA16, CXCL10, IFI44, FAM177A1, NR4A2, TNIP2, NFIL3, RSAD2, GTPBP4, UPP1, ZC3H12A, SERPINB9P1, AK4, OLR1, ARRDC4, IFITM1, P2RX4, LOC100130360, C3orf52, IFIT1, LOC100506098, EMP3, MCTP1,
TRAT1, BCAR3, LOC100506935, TDRD7, TP53BP2, ZBTB43, AGO2, EAF1, PLEKHM3, NIBAN1, SOD2, IFIT5, AZIN1, MAMLD1, WNT5A, FOSL2, CCL8, NR4A3, PCGF5, MX2, GEM, ACVR2A, CTPS1, SAMTOR, TNFSF10,
FSD1L, CCL15-CCL14, SPHK1, INHBA, SDC4, TNIP3, DUSP2, KBTBD8, SASH1, TBC1D12, BET1, STARD4, ABL2, OAS2, FUT4, BCL2A1, PSTPIP2, MICALL1, SERPINB8, PHLDA1, ADA, IL36G, NFKB1, SLC25A33, PEA15,
GBP2, OASL, TJP2, CCNA1, TPRA1, TTC4, KLF5, IFI27, SLC22A4, IL7R, IL1B, TNFAIP2, CASP5, LOC100506661, MCOLN2, SLC16A6, PPRC1, HEY1, TLR2, CD226, LOC644090, SLC2A6, PKD2, IL18, RPS6KA3,
LOC285628, YRDC, IFIH1, SEMA3C, POLR1F, MAFF, TNFRSF9, IER3, SLC7A11, DUSP5, PNRC1, ZBTB21, LINC00622, LOC100289251, INSIG1, ACSL5, CCRL2, TUBB6, IL1A, CSRP2, DDX60, CD80, ACVR1, UTP4, TUBB2A,
MAP3K4
